Organism: Homo sapiens
Source: Harmonizome dataset Carcinogenome Chemical Perturbation Carcinogenicity Signatures
Set type: small molecule perturbation
Association: gene-small molecule perturbation associations by differential expression of gene following small molecule perturbation
Measurement: gene expression by L1000 assay

Increased expression (3):
AMDHD2, TIMM22, FZD7

Decreased expression (7):
DUSP6, MT1X, ALDH1A1, IFRD2, TM9SF3, HEATR1, MAFF

Gene list: CRCGN015_HEPG2_48H:G11
n-nitrosopyrrolidine 35.0 um perturbation at 48 h in HEPG2 (Carcinogenome)
